Set: PTPN1
Species: Homo sapiens
Database: Harmonizome dataset LINCS L1000 CMAP CRISPR Knockout Consensus Signatures
Description: protein tyrosine phosphatase, non-receptor type 1. The protein encoded by this gene is the founding member of the protein tyrosine phosphatase (PTP) family, which was isolated and identified based on its enzymatic activity and amino acid sequence. PTPs catalyze the hydrolysis of the phosphate monoesters specifically on tyrosine residues. Members of the PTP family share a highly conserved catalytic motif, which is essential for the catalytic activity. PTPs are known to be signaling molecules that regulate a variety of cellular processes including cell growth, differentiation, mitotic cycle, and oncogenic transformation. This PTP has been shown to act as a negative regulator of insulin signaling by dephosphorylating the phosphotryosine residues of insulin receptor kinase. This PTP was also reported to dephosphorylate epidermal growth factor receptor kinase, as well as JAK2 and TYK2 kinases, which implicated the role of this PTP in cell growth control, and cell response to interferon stimulation. Two transcript variants encoding different isoforms have been found for this gene. [provided by RefSeq, Jul 2013] (NCBI Entrez Gene Database, 5770)
Link: https://ncbi.nlm.nih.gov/gene/5770
Set type: gene perturbation
Association: gene-gene associations by differential expression of gene A following perturbation of gene B
Measurement: gene expression by L1000 assay

Increased expression (249):
CSTA, S100P, LTF, TCN1, TRIB2, LCN2, S100A8, RARRES1, SRPX, COG7, S100A9, RPS4Y1, JCHAIN, SCGB2A1, SRGN, KRT13, CXCL12, GRB7, FABP4, SORBS1, HLA-DQA1, AQP3, SNCA, HSPA2, PIP5K1B,
PRKCA, HLA-DRA, CXCL5, CD74, C3, ALOX5AP, PRKAR2B, HBD, CRISP3, UPK1B, GABRP, LXN, APOD, ALDH3A1, FXYD3, HCLS1, KRT5, IFI27, SERPINF1, CD48, ALDH1A1, CXCL1, DDX11, AHNAK2, KRT7,
CD59, S100A7, TNFSF10, GPD1L, MAL, PLAT, NME4, MSMB, TRIM29, CCL5, C1S, ACTA2, TUBB2A, GPX2, PAK1, HOXB2, CST7, SLC15A2, SLC44A4, RRAGD, CD8A, FCER1A, LCK, EAF2, ID4,
SLC14A1, LMCD1, VLDLR, HLA-DRB1, ASRGL1, CLC, GZMA, CPA3, KRT6A, HTRA1, PSMB9, OPTN, CADPS2, AKR1B10, EYA2, COPS7A, PSCA, FMO2, TRIM16, SPRR3, NTS, SERPINB3, SYNM, WWTR1, DCHS1,
CEACAM5, CXCL8, DEFB1, MUC16, PDGFRA, HERPUD1, PLEKHB1, SAMHD1, CALML3, MMP12, SAMM50, BPGM, CHAC1, SERPINE2, GPX3, ADI1, CTSK, YPEL5, SLAMF7, BEX4, CLCA2, SPON1, STK10, EIF1AY, SPATS2,
COG2, LPAR6, KLRK1, PRAME, SCGB2A2, ST6GALNAC2, RNASE6, PLP1, TMEM47, CLCA4, ZKSCAN1, ADH1B, EMX2, SPRED2, BIK, R3HDM2, MARCKSL1, PI3, TADA2A, DIPK1A, IFIT1, NDN, DLD, ABCG2, BAMBI,
KRT15, CFH, PRKCQ, ATP2B4, MED22, DCN, HERC6, PIR, HSPA12A, RCAN1, CAMK2N1, NACC2, ELF3, DNAJC6, SLC22A4, S100A12, HLTF, ALDH1A3, PPM1H, CX3CR1, GPM6B, MMP10, GYG1, GPR65, NR1D2,
SLC27A2, PERP, ABLIM1, KLRB1, PGAP3, GSR, PLAU, RAI14, IL1B, PTPRZ1, KLF2, ECM2, BTN3A1, CEACAM8, RPIA, GPNMB, KDM5D, SERPINB2, CD2, HOXB7, TENT5C, BTG1, ITGB4, AP1S2, SERPINB1,
SERPINB6, FKBP11, WFDC1, SPTBN1, S100B, FECH, NIPSNAP1, UCHL1, NDRG4, PRTN3, UBE2N, SRC, MDK, SLC4A1, GALC, BPI, INAVA, PLLP, KRT23, TSPAN1, PIP4K2A, KRT81, BPHL, MORC4, RNASE2,
HMGCS1, MACROH2A2, SDC1, TOX3, MXRA7, CLDN10, SUB1, NKG7, PODXL, COL4A5, SOX10, COCH, TSPO, ACTG2, LY6D, BTN3A3, ALDH3B1, C1RL, PIK3R1, GREM1, ABCA8, LITAF, LYPD3, FCN1

Decreased expression (250):
SSBP2, MT1E, DNAJA3, SFTPB, NKX2-1, XIC, MT1G, MT1H, LSM5, CTSZ, LRRFIP1, LMO3, PTPN1, ARHGAP29, MT1F, MGP, BMP2, HHEX, MMP1, KRT18, SIRT3, MT1HL1, HELLS, IGFBP5, PCLAF,
TENT4A, FBN2, GAPDH, NBPF10, HSPA1A, RAD23B, MGRN1, TIMP1, SLC38A1, NAV2, SDC4, AHNAK, CKS2, MT1M, BRD4, MT2A, MAN2A1, SERPINA1, EIF4G1, BGN, MAFB, SFTPA2, CD55, INSR, PDGFC,
MBOAT7, PMM2, TMSB15A, PDPK1, C4BPA, NRIP1, RNF128, TMEM243, GLA, RPA3, FBP1, ADCY9, WSB1, COL2A1, ANKRD11, PAX5, TYMS, EIF1AX, SOCS1, DCLK1, ACD, SPEN, CD40, HMGB1, NFATC3,
ABAT, LPCAT1, MARCO, PTPN13, IGF2BP3, LYN, POLR3K, MAOA, CRABP1, LPIN2, CPB1, MT1X, FSD1, CELF1, APOLD1, TMEM70, PTBP1, NUMA1, CHI3L1, SMC1A, IFT57, EIF5B, TACC3, PDE10A, SLBP,
NUCLEOLIN, CRABP2, HK2, LMNB1, ENTREP1, PCBP1, ERGIC2, RRAGA, FARP1, C4BPB, SLC43A3, CCNL2, DGKD, IARS2, IRS1, CAMKK2, PLXND1, SRSF11, STC2, MOB4, ADGRF5, ZBTB16, RAB20, SFTPD, ESR1,
CDIPT, FCN3, HYOU1, EIF3B, GLS, INSIG2, SLC7A8, SLCO3A1, PLOD2, NRGN, PNN, SLCO4A1, PCDH17, DDX21, TSHR, GNG5, TAF15, CXCR5, GAB2, UBE2I, MTUS1, SC5D, NMU, ALB, CRLF1,
PDIA3, FNBP4, RELB, DNMT1, SNRNP200, BRD2, SIK3, SPTSSA, SLC39A6, CCT5, LRRC17, HNRNPA2B1, CTNND1, HOXD1, FAM120A, NOTCH2NLA, IL13RA2, HIRA, CYP2B6, HMGN3, CCL18, DRAM1, CHI3L2, TG, TNFAIP6,
NUSAP1, CCNA2, ADK, BARD1, CDC42, HAMP, LOX, DYNC1LI2, PMEPA1, RFTN1, RETREG2, PAX6, KIFC1, TMBIM1, CCP110, ATAD2, NUP58, UBE2S, OBSL1, RAD21, PLEKHM1, KLF13, BAG3, SNX7, F13A1,
PCP4, PSMF1, NPM3, TFPI, ENC1, SFTPC, GORASP2, DAPK1, NOD1, CPS1, PHTF2, APOA1, MMP15, MACROH2A1, RUFY3, PSD3, NADK, KLF7, XPO6, MEST, GLUL, PPFIA1, WIPI2, TMEM45A, USP13,
NEMP1, CHERP, SRRM2, ADIPOR2, SMC3, CUL3, PLS3, RETREG1, FKBP10, HDGF, RHBDF1, ITPR1, FKBP5, GGCT, THOC2, SLC31A2, APOB, PDE8A, SEC24D, PLCXD1, NECTIN3, PCSK6, TTI1, PPP2R5E, SLC25A24
